Gene set: Meloxicam-6 mg/kg in Corn Oil-Rat-Liver-1d
Species: Rattus norvegicus
Database: Enrichr library DrugMatrix
Set type: genes differentially expressed in rat or human cells and tissues after a compound
Resource: https://ntp.niehs.nih.gov/drugmatrix/

Up-regulated or higher (340):
Abhd14b, Abi1, Acaa1b, Acadm, Acadvl, Acox1, Acox2, Acyp1, Adh1c, Adi1, Ahcy, Aif1, Ak3, Akr1c14, Akr1d1, Akr7a3, Alad, Alb, Amacr, Anapc5, Ang, Anpep, Apcs, Aph1a, Apoa2,
Apoe, Arf5, Arl1, Asgr1, Asic3, Asns, Tat, Atp5f1d, Atp5mc1, Atp5pb, Atp5po, Banf1, Bcas2, Bckdhb, Bet1, Bri3, Bsg, Bzw1, C1qb, C4bpa, C4bpb, Ca3, Ca5a, Carhsp1, Cavin3,
Cbs, Ccl6, Cd1d1, Cd302, Cdc42, Cdo1, Ces1c, Ces1e, Chac1, Cideb, Clpx, Cmpk1, Cnppd1, Cnpy3, Comt, Copz2, Cox7a2l, Cp, Cpq, Cpt1a, Creg1, Crym, Csad, Csde1, Ctbp1,
Ctdsp1, Cth, Ctsc, Ctsd, Ctss, Cyb5a, Cycs, Cyp2a2, Cyp2c22, Cyp2c6, Cyp2e1, Cyp3a18, Cyp3a23-3a1, Cyp3a9, Cyp51, Dars1, Dhrs1, Dmgdh, Dnajb9, Dnajc12, Dpys, Echs1, Eci3, Eef1b2, Eef2,
Eif2s2, Eif4ebp1, Emc3, Enpp2, Ephx1, Ephx2, Erp29, Esd, Ethe1, F10, Fabp7, Fah, Fahd1, Farsb, Fcna, Fgb, Fmo1, Fmo5, Fth1, G0s2, G6pc1, Gamt, Gc, Gckr, Gclm,
Gdi2, Gfra2, Gjb1, Gk, Glmp, Glul, Glyatl2, Gnb1, Gne, Gnmt, Got2, Grhpr, Grn, Grpel1, Gsta2, Gstm1, Gsta3, Gstt1, Haao, Hacl1, Hadh, Hal, Hbp1, Herpud1, Hmgcs1, Hnrnpa1,
Hoga1, Hp, Hpn, Hsd17b6, HSD3B, Hsd3b7, Hspe1, Htra1, Iah1, Icam1, Id3, Inpp5f, Insig2, Irf1, Itih3, Itih4, Itm2c, Kdelr1, Klkb1, Kynu, Lamp2, Lamtor2, Lamtor4, Lcat, Litaf,
LOC100910973, LOC120101643, LOC366772, LOC498277, LOC679725, LOC685548, Lrp11, Macrod1, Masp2, Mat1a, Mbl1, Mpc1, Mpst, Mrpl52, Mrps12, Mrps18b, Mrps24, Msmo1, Mtarc1, Mtch2, Mvk, Ndufb7, Ndufb8, Ndufs7, Nipsnap1,
Nit2, Npm1, Nptxr, Nqo1, Nr1h3, Nr2f6, Nt5e, Nudt16l1, Nupr1, Orm1, Otc, Oxa1l, P4hb, Pacsin3, Pbld1, Pccb, Pcyt2, Pdia3, Pdia4, Pemt, Pgk1, Pgls, Pgrmc1, Plau, Plekhb1,
Plg, Plk2, Pold4, Polr2i, Ppp1cc, Ppp1r3c, Ppp2r1b, Prdx1, Prkag1, Proc, Psma1, Psma5, Psma6, Psmc1, Psmc5, Psmd4, Psmd6, Psmd9, Psph, Ptgr1, Puf60, Pxmp4, Rack1, Rdh7, Rex1bd,
RGD1565157, RGD1565889, Rnd2, Rnf181, Rnf5, Rnh1, Rpl12, Rpl18, Rpl23, Rps10, Rps19, Rps20, Rps6, Rraga, Sars1, Sc5d, Sccpdh, Scp2, Sdf2l1, Sdf4, Sec11a, Sec22b, Selenbp1, Sephs2, Serp1,
Serpina3c, Serpina3n, Serpind1, Sft2d1, Shmt2, Sigmar1, Slc10a1, Slc22a1, Slc25a20, Slc25a3, Slc27a2, Slc2a2, Slc37a4, Slc38a3, Slc3a2, Slc6a13, Slc7a9, Slco1a1, Smagp, Smpd1, Snw1, Sod1, Srd5a1, Ssna1, St3gal6,
Sult1b1, SULT1C1, Sult1e1, Swi5, Taldo1, Tars1, Tcp1, Timm13, Timm23, Tln2, Tmbim6, Tmem126a, Tmem14c, Tmem205, Tmt1a, Tpsb2, Tpt1, Tram1, Trappc6a, Tsc22d1, Tuba1b, Txn1, Txnip, Ube2r2, Ubl4a,
Ubqln1, Ugdh, Ugp2, UGT1A6, Upb1, Urah, Vdac2, Vps29, Wdr45, Wfdc2, Xylb, Ypel3, Zfp36l1, Zfyve21

Down-regulated or lower (260):
Aadat, Abcb11, Abcb6, Abcc6, Abhd13, Acaa2, Acad8, Acat1, Acly, Acsl1, Actl6a, Adipor2, Adora3, Adtrp, Agt, Akap4, Ammecr1l, Aox1, Apoa1, Apoa5, Apoc1, Arg1, As3mt, Atp13a1, Atp5f1a,
Atp5f1c, Atp5mc2, Atp5mc3, Atp6ap2, Avpr1a, Bach1, Btf3, C2, C3, C9, Calm2, Ccdc126, Ccdc47, Ccs, Cd74, Cdc50a, Cdkn1a, Cdv3l1, Clk4, Cmbl, Copa, Cops4, Cops9, Copz1, Cpb2,
Cpne3, Cxxc5, Cyp1a2, Cyp2c11, Cyp2f4, Cyp4f6, Cyp7a1, Ddx6, Decr1, Desi2, Diaph1, Dnajc15, Dnajc3, Dram2, Dus1l, Dynlt3, Ebp, Ece1, Echdc2, Egfr, Ehhadh, Ei24, Eif2s1, Eif4g2, Eif5,
Enc1, Enpp3, Ergic1, Erlin1, Etnk1, F5, Fabp1, Fads1, Fasn, Fbxo9, Fbxw5, Fetub, Fgf9, Ftcd, Furin, Fyttd1, Gabarap, Gbe1, Gck, Gda, Gldc, Glod5, Gsr, Gstt3, Hand1,
Hao2, Hectd1, Hhex, Hmga2, Hnrnpm, Hrg, Hrk, Hsd17b10, Ibsp, Immt, Insyn1, Irak1, Irf2bpl, Isca2, Kansl2, Kdelr2, Kdm5b, Khk, Klc4, Klf9, Lage3, Ldha, Ldhal1, Lman1, LOC100125365,
Lrp1, Lrp6, Ltap1, Ltbp4, Luc7l2, Lypla1, Mal2, Maob, Mfsd2a, Mgat4b, Mgst1, Mif, Mrpl15, Mrps23, Mrps33, Mtarc2, Mvd, Mxd4, Myd88, Myh9, Ndufa3, Ndufa5, Nedd8, Nlgn2, Nme2,
Nnt, Nomo1, Notch2, Nrep, Nsdhl, Nudt4, Ola1, Os9, Pabir1, Pacc1, Pah, Papss2, Pcbp1, Pck1, Pecr, Pgam1, Phb2, Pigr, Plpp3, Pmvk, Pon1, Popdc2, Ppa1, Ppp2ca, Prodh2,
Psma4, Psmb3, Psmc2, Psme1, Pts, Pttg1ip, Rab11a, Rarres2, Rbbp6, Rbis, Rbm25l1, Rbm8a, Rbp1, Retsat, RGD1309362, RGD1561181, Rnase4, Rnf10, Rpl39, Rps11, Rps17, Rps3a, Rps8, Sar1b, Sdhb,
Selenof, Serf2, Serpina10, Serpina3m, Serping1, Sert1, Slc19a2, Slc22a18, Slc25a30, Slc39a8, Smad5, Sorbs1, Sparc, Spc24, Spcs3, Spp2, Sptbn1, Sqor, Stac3, Stard7, Stat3, Stmn1, Stt3b, Sub1, Sult1a1,
Sult2a1, Sumo3, Sypl1, Tacr1, Tbca, Tfrc, Tgoln2, Tm4sf4, Tmed7, Tmed9, Tmem150a, Tmem176a, Tmem256, Tmem97, Tmpo, Tob2, Tsen34, Tsku, Tspan12, Tst, Ttc19, Tubb4b, Ubl3, Ugt2b15, Use1,
Usp18, Usp38, Vegfa, Vps51, Vtn, Wbp1l, Ybx1, Zdhhc16, Zfp260, Zfp354a
